CPC006 NCIH596 6H-phorbol-12-myristate-13-acetate (pma)-10.0
Homo sapiens, Enrichr library LINCS L1000 Chem Pert

Set type: genes differentially expressed after treatment with a drug or compound
Resource: https://clue.io/

Up-regulated or higher (96):
- BRS3 (bombesin receptor subtype 3)
- AQP1 (aquaporin 1 (Colton blood group))
- HTR5A (5-hydroxytryptamine receptor 5A)
- PHKB (phosphorylase kinase regulatory subunit beta)
- CNMD (chondromodulin)
- ST3GAL6 (ST3 beta-galactoside alpha-2,3-sialyltransferase 6)
- FMO2 (flavin containing dimethylaniline monoxygenase 2)
- CROCCP3 (CROCC pseudogene 3)
- CEP76 (centrosomal protein 76)
- RAB27A (RAB27A, member RAS oncogene family)
- EN1 (engrailed homeobox 1)
- COL1A1 (collagen type I alpha 1 chain)
- ARHGAP35 (Rho GTPase activating protein 35)
- ADD3 (adducin 3)
- NARS1 (asparaginyl-tRNA synthetase 1)
- B3GNT1
- CNPY2 (canopy FGF signaling regulator 2)
- KNL1 (kinetochore scaffold 1)
- APBB2 (amyloid beta precursor protein binding family B member 2)
- GTF2F1 (general transcription factor IIF subunit 1)
- C5 (complement C5)
- CYP3A7 (cytochrome P450 family 3 subfamily A member 7)
- XK (X-linked Kx blood group antigen, Kell and VPS13A binding protein)
- NPRL3 (NPR3 like, GATOR1 complex subunit)
- NPC1 (NPC intracellular cholesterol transporter 1)
- CARMIL1 (capping protein regulator and myosin 1 linker 1)
- HDAC6 (histone deacetylase 6)
- AFF1 (ALF transcription elongation factor 1)
- DBH (dopamine beta-hydroxylase)
- BAZ2B (bromodomain adjacent to zinc finger domain 2B)
- HEMK1 (HemK methyltransferase 1, mitochondrial release factors N(5)-glutamine)
- ARHGAP19 (Rho GTPase activating protein 19)
- ELAVL1 (ELAV like RNA binding protein 1)
- SOS2 (SOS Ras/Rho guanine nucleotide exchange factor 2)
- APOC1 (apolipoprotein C1)
- ARHGAP33 (Rho GTPase activating protein 33)
- CHMP1B (charged multivesicular body protein 1B)
- NALF2 (NALCN channel auxiliary factor 2)
- NABP1 (nucleic acid binding protein 1)
- CLN5 (CLN5 lysosomal BMP synthase)
- LMO4 (LIM domain only 4)
- FAM149B1 (family with sequence similarity 149 member B1)
- DICER1 (dicer 1, ribonuclease III)
- ATP6V0C (ATPase H+ transporting V0 subunit c)
- INF2 (inverted formin 2)
- AGR2 (anterior gradient 2, protein disulphide isomerase family member)
- DEFB1 (defensin beta 1)
- FAM153A (family with sequence similarity 153 member A)
- DKK3 (dickkopf Wnt signaling pathway inhibitor 3)
- AGL (amylo-alpha-1,6-glucosidase and 4-alpha-glucanotransferase)
- KAZALD1 (Kazal type serine peptidase inhibitor domain 1)
- GPRASP3 (G protein-coupled receptor associated sorting protein family member 3)
- APPBP2 (amyloid beta precursor protein binding protein 2)
- JPT2 (Jupiter microtubule associated homolog 2)
- CD6 (CD6 molecule)
- CDV3 (CDV3 homolog)
- HNRNPH2 (heterogeneous nuclear ribonucleoprotein H2)
- BCR (BCR activator of RhoGEF and GTPase)
- TGFB2 (transforming growth factor beta 2)
- CD80 (CD80 molecule)
- EMC7 (ER membrane protein complex subunit 7)
- HNRNPM (heterogeneous nuclear ribonucleoprotein M)
- AK2 (adenylate kinase 2)
- EPHA3 (EPH receptor A3)
- BHLHE40 (basic helix-loop-helix family member e40)
- CD8B (CD8 subunit beta)
- FBXL12 (F-box and leucine rich repeat protein 12)
- ARHGAP22 (Rho GTPase activating protein 22)
- CGREF1 (cell growth regulator with EF-hand domain 1)
- CNKSR1 (connector enhancer of kinase suppressor of Ras 1)
- AMIGO2 (adhesion molecule with Ig like domain 2)
- ATXN2L (ataxin 2 like)
- ZNF148 (zinc finger protein 148)
- CCHCR1 (coiled-coil alpha-helical rod protein 1)
- ATP2C1 (ATPase secretory pathway Ca2+ transporting 1)
- ZNF512B (zinc finger protein 512B)
- ARID3B (AT-rich interaction domain 3B)
- BAHCC1 (BAH domain and coiled-coil containing 1)
- CCND1 (cyclin D1)
- ARHGAP25 (Rho GTPase activating protein 25)
- AAGAB (alpha and gamma adaptin binding protein)
- AMACR (alpha-methylacyl-CoA racemase)
- TRAPPC3 (trafficking protein particle complex subunit 3)
- IL17RC (interleukin 17 receptor C)
- LSM14A (LSM14A mRNA processing body assembly factor)
- CA4 (carbonic anhydrase 4)
- MTCL1 (microtubule crosslinking factor 1)
- CLDN7 (claudin 7)
- BMP15 (bone morphogenetic protein 15)
- ATP11A (ATPase phospholipid transporting 11A)
- BMP7 (bone morphogenetic protein 7)
- NOS3 (nitric oxide synthase 3)
- ALDH3A1 (aldehyde dehydrogenase 3 family member A1)
- LDLRAP1 (low density lipoprotein receptor adaptor protein 1)
- ATP2B1 (ATPase plasma membrane Ca2+ transporting 1)
- CDC25B (cell division cycle 25B)

Down-regulated or lower (41):
- ACAA2 (acetyl-CoA acyltransferase 2)
- ACOT7 (acyl-CoA thioesterase 7)
- ACOX1 (acyl-CoA oxidase 1)
- ADCK2 (aarF domain containing kinase 2)
- AGGF1 (angiogenic factor with G-patch and FHA domains 1)
- AKR1C3 (aldo-keto reductase family 1 member C3)
- AKT1 (AKT serine/threonine kinase 1)
- AOAH (acyloxyacyl hydrolase)
- APBB2 (amyloid beta precursor protein binding family B member 2)
- APC2 (APC regulator of Wnt signaling pathway 2)
- B3GALT1 (beta-1,3-galactosyltransferase 1)
- BLMH (bleomycin hydrolase)
- C2orf68 (chromosome 2 open reading frame 68)
- CASKIN2 (CASK interacting protein 2)
- CD58 (CD58 molecule)
- CDK13 (cyclin dependent kinase 13)
- CDKN2D (cyclin dependent kinase inhibitor 2D)
- CHRNA2 (cholinergic receptor nicotinic alpha 2 subunit)
- CRB1 (crumbs cell polarity complex component 1)
- DGCR8 (DGCR8 microprocessor complex subunit)
- DRD1 (dopamine receptor D1)
- ELAVL1 (ELAV like RNA binding protein 1)
- EYA2 (EYA transcriptional coactivator and phosphatase 2)
- GATA3 (GATA binding protein 3)
- GFPT1 (glutamine--fructose-6-phosphate transaminase 1)
- GNAT1 (G protein subunit alpha transducin 1)
- GP9 (glycoprotein IX platelet)
- IDH3B (isocitrate dehydrogenase (NAD(+)) 3 non-catalytic subunit beta)
- KANSL1L (KAT8 regulatory NSL complex subunit 1 like)
- LHCGR (luteinizing hormone/choriogonadotropin receptor)
- MACF1 (microtubule actin crosslinking factor 1)
- MELK (maternal embryonic leucine zipper kinase)
- NAV2 (neuron navigator 2)
- NCK2 (NCK adaptor protein 2)
- NOC2L (NOC2 like nucleolar associated transcriptional repressor)
- NSUN7 (NOP2/Sun RNA methyltransferase family member 7)
- PSMG1 (proteasome assembly chaperone 1)
- RPAP1 (RNA polymerase II associated protein 1)
- UBE3C (ubiquitin protein ligase E3C)
- ZNF813 (zinc finger protein 813)
- ZNF816 (zinc finger protein 816)
